GPR82 knockdown 96h HT29
Homo sapiens, Enrichr library L1000 Kinase and GPCR Perturbations

Set type: genes differentially expressed after knockdown, knockout, mutation or overexpression of the named gene
Resource: https://clue.io/

Up-regulated or higher (300):
ABCC5 ABHD14A ABHD6 ABI1 ACADL ADAMTS13 ADRA1D ADRB2 ADTRP ANGEL1 ANP32A ANXA2P3 AP4E1 APH1A ARL15 ART3 ASIP ASMTL-AS1 ASPHD1 ATF5 ATP1B4 B4GALT1 BAHCC1 BAX BAZ1B
BIN1 BMP1 BPESC1 BRAF BTBD18 BTG4 C9orf40 CABP2 CAD CAPN15 CBLB CBX5 CCDC134 CCDC144A CDC123 CDKL2 CDKN2D CEBPZ CFAP43 CFAP69 CGRRF1 CLSTN3 CNOT9 COL4A1 COL4A3
COLGALT1 COQ9 CST4 CTDSPL CUEDC2 CYLC1 CYP17A1 CYP2R1 DCAF8 DENND4C DHX38 DLG2 DNAL4 DOCK5 DOK4 EEA1 EIF1AX EIF5A EIF5A2 EMILIN2 EMSY EPB41L1 EPHB1 EPM2A EXOC6B
FAM76A FBXO24 FBXO4 FCHO1 FES FKBP14 FMO1 FOSL2 FUS GALR1 GALT GART GAS1 GATA4 GFI1 GIGYF2 GIPR GLI2 GLS GM2A GNAI1 GPATCH4 GRIN2A GRM2 GTSE1
H2BC3 H3-4 HABP4 HDHD5 HEMK2 HERC4 HES1 HES2 HHEX HMGN2 HNF1B HNRNPU HOXD3 HPS4 HTR2A ICAM5 IMPG1 INKA2 ISOC2 ITM2C IVD KCNJ9 KCNK13 KCNV1 KDM4C
KHDC4 KIAA0485 KLHL22 KMT2A KRT12 LIMK1 LINC00328 LRRC23 LUC7L2 LY6G6E LY9 LYN M6PR MAD1L1 MAF MAP1A MED14 MFSD12 MIA2 MINDY3 MIPEP MLF1 MOB3B MOGAT2 MOSPD2
MTRR MYOZ1 NASP NDRG3 NF2 NOS1 NPHP4 NR1H3 NR2C2 NRDC NRIP2 NUDT21 OCLM OLFM1 OR1E1 ORC3 OSGEPL1 OTUD7B OXSM PAFAH1B2 PCBP2 PCCA PCDH11Y PDAP1 PDCD11
PEX5 PF4V1 PID1 PIMREG PIP PLEK PLXNB3 PMFBP1 PNP PNPLA3 POLDIP2 PPP1R13B PRCP PREPL PRKACG PRKAR2A PRKCE PRKCZ PRKD1 PRPSAP2 PRR14L PSG11 PSMA3 PTGER3 PTPN14
PTPN2 RAB33A RAB9BP1 RAD52 RAMP2 RAP1GDS1 RASGRP3 RBMS3 RFXAP RHOD RIC8B RLN1 RNF146 RNF2 RNF34 ROM1 RPL39L RXFP3 SBSPON SDHB SDK2 SEC14L5 SHMT1 SIK2 SLC22A2
SLC28A2 SLC30A4 SLC35E2A SLC38A1 SLCO1A2 SMAD3 SMC4 SMC5 SOS2 SOX18 SRRD STAM STYXL1 SWAP70 SYNE2 SYNE3 TAL1 TASP1 TBC1D2B TBX4 TBX5 TCF25 TCTN1 TEX264 TMBIM6
TMEM158 TMEM248 TMEM40 TMEM70 TNFRSF8 TNIK TNNT1 TNP2 TOMM70 TPK1 TPP2 TPR TRIP11 TRMT13 TRMT9B TSC22D4 TSEN2 TSR1 TTC12 TTLL5 TUBA3D UBE2K UCHL5 UCKL1 URGCP
UROS VHL VILL WASHC5 WDR3 WNT10B WNT5A WWOX XPNPEP2 XYLB YTHDF1 ZBTB39 ZBTB44 ZBTB7B ZKSCAN3 ZMAT4 ZNF197 ZNF202 ZNF32 ZNF41 ZNF440 ZNF484 ZNF562 ZSCAN18 ZSCAN26

Down-regulated or lower (300):
RPL19, CCAR2, UBIAD1, UCP3, ZNF211, RGS11, FGF16, ROS1, RAB1B, CHRNE, LOC100129250, OR7E14P, C1QB, MISP, APOL2, MEN1, ZNF507, RASGRP2, RPS7, NFKB2, RPS10, TFEC, RTN4, KANK3, UBE2D2,
IFNA10, RSRC2, LRRFIP1, INE1, MRPL41, ART4, GATA1, TMEM140, TERF2IP, IMMT, NECTIN1, OPN1SW, CLSTN1, STMN1, IPCEF1, RARA, CFL1, SHC1, CLDN14, HINT1, TUB, CPS1-IT1, MRPL52, CEND1, RHOT2,
NIF3L1, MGAT4A, COG2, ELP6, CASR, NCOR2, HNF4A, LBX1, ZNF408, NTRK3, MASP2, SNX29, C12orf43, PARVB, PRSS3, TBCE, JTB, EEF1A1, EEF1G, GON4L, ZNF473, STMN2, UNC119, URM1, TIMP3,
NCR2, ZC3H15, TRIM21, ATF6, WDR7, SEC61A1, H3-3B, SNW1, SLC67A1-AS, LMO1, DCAF4, ESRRB, EDA2R, SRF, ZDHHC6, DKFZP434A062, KRT37, SEC14L4, BABAM1, CNTFR, PUF60, ERC2, KLHL18, CYP2D6, SPPL2B,
LONRF3, MED16, RPRD2, EPB41L5, TPT1, CPSF1, RUNX2, CLDN9, COX6A1, ARHGAP1, TREH, GTF2A1, GNB2, GNB3, TRIM58, NOL12, HAGH, GPR161, REEP5, DIPK2B, ATG10, HTR1F, OSBPL10, TREX1, LAIR2,
PSMA6, ERC2-IT1, AHCYL2, ERAL1, DCTN2, CPLX2, MRPS18A, PIP5K1C, KIF1A, FLJ13224, SERPINB8, OBSL1, HSD17B10, SGF29, PLEKHM2, FGD2, RPS24, TUBA4A, NAA60, CP, ZNF711, MELTF, SPINT3, OR5I1, PRTN3,
NR5A1, RDH16, PRKACA, RPL23A, PLEC, SAC3D1, KAT8, PKD1, CBLL1, NDST1, ATF4, PLPPR2, PDCD10, TAFAZZIN, NAA40, RPL10L, HCN2, TBX2, SAMD4A, OCEL1, KHDC1L, RNF113A, PRAMEF11, ZNF195, ZNF235,
E2F6, OTOR, LRRN2, SRR, MIA3, DCTN3, IRF2, AMDHD2, CD180, GPT, SLC25A44, NEU2, LTC4S, CANT1, GRIK1, ATP6V1G2, KCNIP2, KDM5B, ATP6AP1, LOC100286895, CES3, SPSB3, EIF5, TK2, SHFL,
LOC282997, PKLR, CASP9, CACTIN, MORN1, AIRE, PHLDA2, TRD, GCDH, ELF2, ZNF3, RAB3D, FH, ZDHHC14, MAST1, RNF185, PML, OR1A1, CAST, CSRP1, STN1, APOBEC3A, CAMK4, PHLDA1, SPDEF,
GLP2R, NKX2-8, RRH, HNF1A, OR52A1, LRP4, SIT1, MAPKAPK5-AS1, ASIC4, EIF1, IL10RB, PSMC3IP, MGAT1, PIGF, NPPA, NCKAP1, PPP2R5A, PIGH, SUOX, HYDIN, ARHGEF40, CTRL, NDRG4, KCNC3, INPP5J,
SPRR1B, WNT6, HLA-E, KYAT1, RPA1, MRPL57, GRIA1, TBL1Y, KMT2D, TMEM131, DPYSL4, CAPN5, RPL32, LRP1B, CABP5, STAU1, NUP62CL, CDC14A, SNTG2, COMMD9, SLC25A38, TARBP1, VPS28, MPZL2, ATP6V0E1,
OR1F1, DSN1, AP2M1, CNNM2, DAG1, FBXO3, AVPR2, CD38, DGAT1, PMPCA, TMEM143, POU2F1, PUM1, WASF3, POLD4, SECISBP2, GNAS, CCR6, WWC3, NR2F6, SRP14, SMCHD1, SMARCD1, MAMLD1, CSH2
